Gene set: CPC002 VCAP 6H-brl 54443-10.0
Species: Homo sapiens
Database: Enrichr library LINCS L1000 Chem Pert
Set type: genes differentially expressed after treatment with a drug or compound
Resource: https://clue.io/

Up-regulated or higher (32):
CDH6 DECR2 HNF4A NCKAP1 TM4SF5 SSBP2 NUP98 NR0B1 NTS ATRX KLK2 KCNJ9 PLEKHH3 WIPF2 KATNA1 RANBP2 IFNA2 CEND1 NUDT7 GADD45B DSC3 CAMSAP1 MEAK7 CCDC25 PTPRC
NR0B2 ITSN1 SPDL1 KDM6A NPHS1 EPB41L1 KLK10

Down-regulated or lower (39):
- TANC2 (tetratricopeptide repeat, ankyrin repeat and coiled-coil containing 2)
- GRK6 (G protein-coupled receptor kinase 6)
- IKBKB (inhibitor of nuclear factor kappa B kinase subunit beta)
- ZNF862 (zinc finger protein 862)
- PSMD2 (proteasome 26S subunit ubiquitin receptor, non-ATPase 2)
- LYRM1 (LYR motif containing 1)
- ANO10 (anoctamin 10)
- MTMR7 (myotubularin related protein 7)
- FASN (fatty acid synthase)
- CISD1 (CDGSH iron sulfur domain 1)
- CEBPE (CCAAT enhancer binding protein epsilon)
- HUNK (hormonally up-regulated Neu-associated kinase)
- ERG28 (ergosterol biosynthesis 28 homolog)
- CASP2 (caspase 2)
- ATP9A (ATPase phospholipid transporting 9A)
- EHBP1 (EH domain binding protein 1)
- TAF6 (TATA-box binding protein associated factor 6)
- SKIC2 (SKI2 subunit of superkiller complex)
- DCAF11 (DDB1 and CUL4 associated factor 11)
- ZSCAN2 (zinc finger and SCAN domain containing 2)
- EDA (ectodysplasin A)
- CXCR3 (C-X-C motif chemokine receptor 3)
- CERS4 (ceramide synthase 4)
- ANXA11 (annexin A11)
- GABRE (gamma-aminobutyric acid type A receptor subunit epsilon)
- PSMC6 (proteasome 26S subunit, ATPase 6)
- CASP3 (caspase 3)
- GGCX (gamma-glutamyl carboxylase)
- CYLD (CYLD lysine 63 deubiquitinase)
- NPAS2 (neuronal PAS domain protein 2)
- ATP2C1 (ATPase secretory pathway Ca2+ transporting 1)
- EXT1 (exostosin glycosyltransferase 1)
- PFKL (phosphofructokinase, liver type)
- LINC00588 (long independently transcribed non-coding RNA 588)
- AURKA (aurora kinase A)
- DRAP1 (DR1 associated protein 1)
- HUS1 (HUS1 checkpoint clamp component)
- ACOT7 (acyl-CoA thioesterase 7)
- GMNN (geminin DNA replication inhibitor)
